# valproic acid-6173

Organism: Homo sapiens
Source: Harmonizome dataset CMAP Signatures of Differentially Expressed Genes for Small Molecules
Set type: small molecule perturbation
Association: gene-small molecule associations by differential expression of gene following small molecule perturbation
Measurement: gene expression by microarray

Increased expression (98):
LEFTY2 ZNF93 IQSEC1 NIPAL2 ST6GALNAC2 ZNF444 LRP1 SVEP1 OPRL1 FOXG1 POU5F1P4 TNFRSF9 SAMD4A FLT3LG ABCC9 PLD1 AHI1 ATP1A3 KLHL35 NTRK2 PDE8B ZFHX3 PRB1 CLIP2 FBXL18
CDC42EP2 DHX57 TRIM2 LTBP2 PKD1L1-AS1 ST14 BAIAP2 KLHL36 PDGFRL BICD1 TRIM62 MYH10 HIF3A MST1L CYP4F8 MYO7A GALNT10 GLRB MCAM PLCH1 PTGDS AAMDC PLA2G4C GRK4 MAP4K1
SLC22A5 NPY6RP DAB2 GNAO1 GYPA MB AGPAT1 LILRA4 GABARAPL3 MUC6 CSRP2 NDUFB7 KIR2DL5A NOD2 CCDC170 FLT4 PPP1R9A FGFR2 PGGHG EDDM3B SLITRK5 MARCKS COBLL1 ARL15 SIX3
BTNL3 IGF2BP2 ITPR2 CCND1 CACNB1 MBOAT2 GP2 ALDOAP2 C3orf18 EMID1 ATN1 ESR1 PLA2G3 UST MUC8 CTTN DRC4 PADI2 SLC4A4 CHRNA6 ZNF81 ABI2 TEF

Decreased expression (99):
- TMEM209 (transmembrane protein 209)
- ADPRM (ADP-ribose/CDP-alcohol diphosphatase, manganese dependent)
- GSDMD (gasdermin D)
- TXLNG (taxilin gamma)
- MLYCD (malonyl-CoA decarboxylase)
- RIPK1 (receptor interacting serine/threonine kinase 1)
- DOK3 (docking protein 3)
- ASPSCR1 (ASPSCR1 tether for SLC2A4, UBX domain containing)
- BSCL2 (BSCL2 lipid droplet biogenesis associated, seipin)
- PSMC3 (proteasome 26S subunit, ATPase 3)
- FAM204A (family with sequence similarity 204 member A)
- B3GNT2 (UDP-GlcNAc:betaGal beta-1,3-N-acetylglucosaminyltransferase 2)
- SLC12A6 (solute carrier family 12 member 6)
- GTF3C4 (general transcription factor IIIC subunit 4)
- POMZP3 (POM121 and ZP3 fusion)
- IFT56 (intraflagellar transport 56)
- TOMM22 (translocase of outer mitochondrial membrane 22)
- FKBP5 (FKBP prolyl isomerase 5)
- SCYL2 (SCY1 like pseudokinase 2)
- TLR1 (toll like receptor 1)
- GATC (glutamyl-tRNA amidotransferase subunit C)
- KCNA3 (potassium voltage-gated channel subfamily A member 3)
- RHBDF1 (rhomboid 5 homolog 1)
- STK4 (serine/threonine kinase 4)
- MDM4 (MDM4 regulator of p53)
- DGKE (diacylglycerol kinase epsilon)
- DNAJC17 (DnaJ heat shock protein family (Hsp40) member C17)
- MACIR (macrophage immunometabolism regulator)
- KCTD20 (potassium channel tetramerization domain containing 20)
- ADAM15 (ADAM metallopeptidase domain 15)
- CDK6 (cyclin dependent kinase 6)
- IFIT2 (interferon induced protein with tetratricopeptide repeats 2)
- CWF19L1 (CWF19 like cell cycle control factor 1)
- TMA16 (translation machinery associated 16 homolog)
- SERPINB10 (serpin family B member 10)
- USP5 (ubiquitin specific peptidase 5)
- NINJ2 (ninjurin 2)
- RFXAP (regulatory factor X associated protein)
- ANKFY1 (ankyrin repeat and FYVE domain containing 1)
- GABPA (GA binding protein transcription factor subunit alpha)
- CDC37 (cell division cycle 37, HSP90 cochaperone)
- ERCC4 (ERCC excision repair 4, endonuclease catalytic subunit)
- H2BC12L (H2B clustered histone 12 like)
- ZNF350 (zinc finger protein 350)
- CD14 (CD14 molecule)
- ELP5 (elongator acetyltransferase complex subunit 5)
- PRRG4 (proline rich and Gla domain 4)
- AP5S1 (adaptor related protein complex 5 subunit sigma 1)
- H2BC9 (H2B clustered histone 9)
- RNFT1 (ring finger protein, transmembrane 1)
- R3HCC1L (R3H domain and coiled-coil containing 1 like)
- GNA13 (G protein subunit alpha 13)
- POM121 (POM121 transmembrane nucleoporin)
- CLCN5 (Cl-/H+ antiporter 5)
- EIF2S3 (eukaryotic translation initiation factor 2 subunit gamma)
- SKA1 (spindle and kinetochore associated complex subunit 1)
- ZNHIT2 (zinc finger HIT-type containing 2)
- RNF146 (ring finger protein 146)
- C1orf56 (chromosome 1 open reading frame 56)
- METTL16 (methyltransferase 16, RNA N6-adenosine)
- MBTPS2 (membrane bound transcription factor peptidase, site 2)
- NEAT1 (nuclear paraspeckle assembly transcript 1)
- ERMAP (erythroblast membrane associated protein (Scianna blood group))
- AGPS (alkylglycerone phosphate synthase)
- FAAP24 (FA core complex associated protein 24)
- ZNF675 (zinc finger protein 675)
- LIN7A (lin-7 cell polarity scaffold A)
- GDE1 (glycerophosphodiester phosphodiesterase 1)
- NBEAL2 (neurobeachin like 2)
- ZFYVE21 (zinc finger FYVE-type containing 21)
- ACTR8 (actin related protein 8)
- GTF2H2B (general transcription factor IIH subunit 2B (pseudogene))
- OR7E47P (olfactory receptor family 7 subfamily E member 47 pseudogene)
- TMEM230 (transmembrane protein 230)
- ZNF83 (zinc finger protein 83)
- FGGY (FGGY carbohydrate kinase domain containing)
- INCENP (inner centromere protein)
- PDPR (pyruvate dehydrogenase phosphatase regulatory subunit)
- ABHD17B (abhydrolase domain containing 17B, depalmitoylase)
- SIRAL2 (SIR2 antiphage like 2)
- ZNF227 (zinc finger protein 227)
- EXOC5 (exocyst complex component 5)
- PGM3 (phosphoglucomutase 3)
- MPDU1 (mannose-P-dolichol utilization defect 1)
- UBE2S (ubiquitin conjugating enzyme E2 S)
- POLR1F (RNA polymerase I subunit F)
- KPNA4 (karyopherin subunit alpha 4)
- ARRB1 (arrestin beta 1)
- TRIM25 (tripartite motif containing 25)
- RNF141 (ring finger protein 141)
- CCT6B (chaperonin containing TCP1 subunit 6B)
- PSAT1 (phosphoserine aminotransferase 1)
- GTF2I (general transcription factor IIi)
- BSG (basigin (Ok blood group))
- SLC15A3 (solute carrier family 15 member 3)
- LILRB4 (leukocyte immunoglobulin like receptor B4)
- TASP1 (taspase 1)
- GALK1 (galactokinase 1)
- BOLA1 (bolA family member 1)
